Murine Kmt2A-Mllt3 Dot1L Overexpressed GSE134035 2
Mus musculus, Enrichr library RNAseq Automatic GEO Signatures Mouse

Study: GSE134035
Set type: genes differentially expressed between conditions of a GEO RNA-seq study

Up-regulated or higher (250):
1600014C10Rik, 6430548M08Rik, Abca13, Abcc5, Abhd5, Abtb1, Abtb2, Acp3, Acsl1, Actn1, Adgre1, Adgre4, Ahnak, Aldh3b1, Alox5, Alox5ap, Ampd3, Ano10, Anxa2, Anxa2r1, Aoah, Ap1s2, Aplp2, Apobr, Arhgef3,
Arl11, Axl, Bcar3, Bcl2l11, Bst1, Btg1, C1rl, C3, C3ar1, C5ar1, Ca2, Camk1d, Cast, Ccr1, Cd247, Cd300c2, Cd300lf, Cd302, Cd52, Cd63, Cd82, Cda, Cemip2, Ces1d, Chpt1,
Clec4a1, Clec4a3, Clec5a, Clec7a, Cmklr1, Cnn2, Cotl1, Coxfa4l3, Csf2ra, Csf2rb, Csf2rb2, Cst3, Csta2, Ctsc, Ctsh, Cybb, Cyp11a1, Cytip, Ddhd1, Dock5, Dot1l, Dram2, Ebi3, Epx, Ets1,
Evi5, Evl, F13a1, F2r, F5, Fas, Fcgr1, Fcgr3, Ffar2, Fgd6, Fgl2, Fgr, Filip1l, Fmnl2, Fos, Fpr2, Gas7, Gata1, Ggh, Glipr2, Glrx, GM14548, Gp5, Gp6, Gsap,
Hba-a1, Hba-a2, Hbb-bs, Hck, Hdc, Hemgn, Hexb, Cpd, Hp, Htr2a, Ica1, Id2, Igflr1, Igsf6, Ikbke, IL1F9, Il1rl2, Il1rn, Inpp4a, Irak3, Itga2b, Itgb2, Itpr2, Kctd12, Kdm7a,
Kif3b, Klf3, Lair1, Lat, Lgals3, Lilra6, Lmna, Lpcat2, Lsp1, Ly6a2, Lyz2, Magi3, Map3k15, Map3k5, Marchf1, Mcemp1, Mertk, Mfsd2b, Mgll, Miga1, Mocos, Ms4a6c, Msrb1, Mtm1, Mtmr3,
Myl12b, N4bp1, Naaa, Neu1, Nfam1, Niban1, Nlrc4, Notch1, Nt5e, Olfml2b, Pde8a, Pik3r5, Pik3r6, Pilrb1, Pilrb2, Pip4k2a, Pira1, Pira2, Pirb, Pla2g7, Plekhg1, Plscr1, Plxdc2, Pnpla1, Podxl,
Pparg, Prdx5, Prkcd, Pros1, Cap1, Pstpip2, Ptger2, Ptpn1, Ptpn12, Ptprj, Pxk, Pygl, Qsox1, Ralb, Rassf3, Rdh12, Rgs1, Rnase12, Rnf128, Rnf149, Rnf24, Samd14, Scnn1a, Selenop, Serpinb10,
Sft2d2, Sgms1, Sgpl1, Sh3tc1, Shtn1, Siglece, Sirpa, Slc18a2, Slc25a24, Slc31a2, Slc32a1, Slc6a12, Slc7a8, Slfn1, Slfn2, Smpdl3a, Xdh, Sp9, Spi1, Spta1, Stfa3, Stk10, Rp2, Tal1, Tbc1d2,
Tcirg1, Thbs1, Tlr4, Tlr7, Tlr8, Tma16, Tmem154, Tmem40, Tmem63a, Tmod1, Tmsb4x, Tnfaip2, Tnfrsf23, Tnfsf13, Trem1, Trgc1, Triobp, Vamp5, Vcan, Vsir, Wfdc21, Wipi1, Zbtb7b, Zfp36l1, Zfp781b

Down-regulated or lower (250):
Arhgef28, Dixdc1, Slc1a4, Cd34, Zc3h7b, B3gnt5, Rtn4r, Fpgs, Lat2, Mgat5, Hpgd, Zc3h12c, Jade2, Sinhcaf, Hoxa5, R3hcc1, Cisd1, Ighm, Bcor, Kcnh2, Wnt10b, Dbn1, Lpar2, Pck2, Gm6882,
Pacsin1, Pfas, Srgap3, Polr2a, Gm3055, Armcx4, Abcb1b, Pou2f2, Sergef, Pycr1, Bhlhb9, Slc39a10, Rem2, Kif21a, Elovl6, Nkrf, Adi1, Rgs8, Smpd1, Pdxk, Cd28, Pcbd1, Epop, S1pr3, Frs3,
Ttc21b, Nol9, 2610318N02Rik, Yars1, Ppp1r14c, Rasal1, Abca2, Sirt3, Ppan, Eya1, Atp2b4, Noc2l, Dcun1d1, Fabp12, Ssbp2, Smim15, Pik3ip1, Rnf227, Eif4a-ps4, Cd244a, Pde6b, Nes, Cox6a2, Parn, Polr1a,
Bhlha15, Tom1l1, Cdk6, Cnn3, Psmb9, Tifab, Hnf4a, Tcf4, Gart, Pdcd4, Bmyc, Aldh1l2, Akap12, Osbpl8, Dennd2b, Zfp799, Gemin5, Wdr18, Sh2d5, Jak3, Tesk1, Elf1, Dusp9, B4galt4, Prmt5,
Tespa1, Bcl7a, Akap1, Smagp, Jag2, Zfp667, Myl10, Raph1, Pcp4l1, Arid2, Itgb7, Cipc, Echdc2, Trim28, Lratd2, Tsc22d2, Prmt1, Hmcn1, Gvin2, Smyd5, Flt3, Hddc2, Runx2, Cd180, Gm10443,
Usp51, Rcor2, Mtss2, Arap2, Urb1, Alpi, Zbed3, Zfp146, Plekhh3, Epb41l4b, Cep85l, Rragb, Ptprs, BC035044, Sox4, Ahcy, Hmga1, Hoxa9, Dnmt3b, Slc2a5, Sgsh, Deptor, Inka1, Tut4, Eif1ad,
Fut8, Irf8, Bcl2, Pcgf2, Gpam, Tmem108, Tns1, Shmt2, Rnf220, Phf19, Mef2c, Ryk, Stk32c, Phtf1, Plxnb2, Cd72, Rangrf, Foxp1, Eif5a2, Ints1, Ybx3, Tap2, Zc3hav1l, Pcsk9, Ctr9,
Hdac9, Socs2, Fgd1, Celsr2, Slc19a1, Bmx, Erbin, Rps25-ps1, Dzip3, Mndal, Tcof1, Baiap2l2, Polr1b, Zfta, Lrrc71, Cntnap1, Milr1, Mcat, Klhl30, Jmjd1c, Prdm11, Lmo2, Akr1b1, Rasgrf2, Dlk1,
Ubtf, Kctd14, Clic5, Phf24, Ccnd2, Hoxa3, Abl2, Dnph1, Vangl2, Serpinb1a, Tmem201, Tdrkh, Limk1, Stam, Pbx3, Psmb8, Fzd9, Bphl, Hmgn1, Itga4, Hdac11, Cdk17, Pdrg1, Slpi, Tarbp1,
Clstn1, Ly86, Tspan12, Tsr2, Chd9, Erap1, Hesx1, Kpna2rt, Grwd1, Parp8, Cbx3-ps6, Arfgef3, Vwa8, Rnf141, Prr5, Tubb2b, Myog, Nat10, Meis1, Gng12, Macroh2a1, Ppp1r26, Atp8b2, Rcn1, Matk
